Organism: Homo sapiens
Source: Enrichr library LINCS L1000 Chem Pert
Set type: genes differentially expressed after treatment with a drug or compound
Resource: https://clue.io/

Up-regulated or higher (106):
AASS ACTG1 ADH5 ANK1 ANP32A APBA1 APOE ASGR2 ASH1L ASMTL-AS1 ASRGL1 BATF BCAN BCAT2 BEX4 BNC2 BRAP BRCA2 BTN3A3 C2CD5 C6orf62 CACNA1D CACNA1I CACNG4 CACNG5
CACYBP CBLL1 CCDC22 CCL25 CCR3 CD81 CDC42EP4 CDHR1 CDK2 CDK4 CEP104 CIZ1 CLASP2 CLTA COL8A2 COTL1 CROCC CT62 CTBP2 CYP3A43 DAP DNAJC9 DPYSL3 DSG2 DTL
DUSP22 ELAC2 ELAVL1 ELF5 ELP4 ERLIN1 F13B FAM53C FANCC FBXL6 FCAR FOXC2 FOXP3 FRS2 FZD1 GADD45A GFI1 GHR GRID2 GSDME GUCY1B1 GUCY1B2 GULP1 HDGFL3 HERC6
HLF HLTF HSPA1L HSPH1 IFNGR1 IFT122 IGHM INVS JPT2 LOXL1 MAIP1 MELK NAXD PCDH1 PLXDC1 PMM2 POU5F1P4 PRY PSMD2 PTK2B RAB21 RINT1 SMC1A SNCA STIMATE
TGFB2 TLCD3A TRIM13 UBQLN2 VWA7 ZWINT

Down-regulated or lower (120):
- CHEK1 (checkpoint kinase 1)
- CASP2 (caspase 2)
- LBR (lamin B receptor)
- CD3G (CD3 gamma subunit of T-cell receptor complex)
- DHX9 (DExH-box helicase 9)
- BST2 (bone marrow stromal cell antigen 2)
- PLK1 (polo like kinase 1)
- GATA4 (GATA binding protein 4)
- ANAPC5 (anaphase promoting complex subunit 5)
- BCAR3 (BCAR3 adaptor protein, NSP family member)
- CCDC33 (coiled-coil domain containing 33)
- CCDC40 (coiled-coil domain 40 molecular ruler complex subunit)
- IL22RA1 (interleukin 22 receptor subunit alpha 1)
- HAVCR1 (hepatitis A virus cellular receptor 1)
- CCDC15 (coiled-coil domain containing 15)
- LPCAT4 (lysophosphatidylcholine acyltransferase 4)
- PCMT1 (protein-L-isoaspartate (D-aspartate) O-methyltransferase)
- TMEM97 (transmembrane protein 97)
- UFM1 (ubiquitin fold modifier 1)
- CCT8L2 (chaperonin containing TCP1 subunit 8 like 2)
- ATP5MG (ATP synthase membrane subunit g)
- LYST (lysosomal trafficking regulator)
- INO80B (INO80 complex subunit B)
- CD3E (CD3 epsilon subunit of T-cell receptor complex)
- BBS10 (Bardet-Biedl syndrome 10)
- ANXA7 (annexin A7)
- ELP5 (elongator acetyltransferase complex subunit 5)
- GAD2 (glutamate decarboxylase 2)
- AKAP13 (A-kinase anchoring protein 13)
- CEP85 (centrosomal protein 85)
- CES3 (carboxylesterase 3)
- IFRD1 (interferon related developmental regulator 1)
- STAT5B (signal transducer and activator of transcription 5B)
- POP4 (POP4 ribonuclease P/MRP subunit)
- TRAM2 (translocation associated membrane protein 2)
- ARIH2 (ariadne RBR E3 ubiquitin protein ligase 2)
- NOP14-AS1 (NOP14 antisense RNA 1)
- MFNG (MFNG O-fucosylpeptide 3-beta-N-acetylglucosaminyltransferase)
- DECR1 (2,4-dienoyl-CoA reductase 1)
- ALPL (alkaline phosphatase, biomineralization associated)
- HSPG2 (heparan sulfate proteoglycan 2)
- MNAT1 (MNAT1 component of CDK activating kinase)
- ANKHD1 (ankyrin repeat and KH domain containing 1)
- CAPNS1 (calpain small subunit 1)
- ENDOU (endonuclease, poly(U) specific)
- PHC1 (polyhomeotic homolog 1)
- BRINP3 (BMP/retinoic acid inducible neural specific 3)
- ANK1 (ankyrin 1)
- CNOT4 (CCR4-NOT transcription complex subunit 4)
- ALOX5 (arachidonate 5-lipoxygenase)
- PPID (peptidylprolyl isomerase D)
- ALDOC (aldolase, fructose-bisphosphate C)
- CAPRIN1 (cell cycle associated protein 1)
- BCAT1 (branched chain amino acid transaminase 1)
- CSTF1 (cleavage stimulation factor subunit 1)
- IGFBP1 (insulin like growth factor binding protein 1)
- GPRC5B (G protein-coupled receptor class C group 5 member B)
- ADAM3A (ADAM metallopeptidase domain 3A (pseudogene))
- DGCR6L (DiGeorge syndrome critical region gene 6 like)
- ETF1 (eukaryotic translation termination factor 1)
- SKP1 (S-phase kinase associated protein 1)
- TMCO1 (transmembrane and coiled-coil domains 1)
- GPR161 (G protein-coupled receptor 161)
- TRAPPC6A (trafficking protein particle complex subunit 6A)
- PIN1 (peptidylprolyl cis/trans isomerase, NIMA-interacting 1)
- TBC1D13 (TBC1 domain family member 13)
- ATP8B2 (ATPase phospholipid transporting 8B2)
- PECR (peroxisomal trans-2-enoyl-CoA reductase)
- DUSP3 (dual specificity phosphatase 3)
- INE1 (inactivation escape 1)
- RETREG2 (reticulophagy regulator family member 2)
- EID1 (EP300 interacting inhibitor of differentiation 1)
- LAMP1 (lysosome associated membrane protein 1)
- NAV2 (neuron navigator 2)
- CST8 (cystatin 8)
- ABCG1 (ATP binding cassette subfamily G member 1)
- DTNA (dystrobrevin alpha)
- COPZ1 (coat protein complex I subunit zeta 1)
- DENND1B (DENN domain containing 1B)
- P2RY13 (purinergic receptor P2Y13)
- CAPG (capping actin protein, gelsolin like)
- GAR1 (GAR1 ribonucleoprotein)
- HGF (hepatocyte growth factor)
- CTAG2 (cancer/testis antigen 2)
- LSR (lipolysis stimulated lipoprotein receptor)
- CD207 (CD207 molecule)
- ATP2A3 (ATPase sarcoplasmic/endoplasmic reticulum Ca2+ transporting 3)
- PDE4DIP (phosphodiesterase 4D interacting protein)
- ALDH3B1 (aldehyde dehydrogenase 3 family member B1)
- IQGAP1 (IQ motif containing GTPase activating protein 1)
- BCLAF1 (BCL2 associated transcription factor 1)
- DUSP7 (dual specificity phosphatase 7)
- IL1R1 (interleukin 1 receptor type 1)
- DCP1A (decapping mRNA 1A)
- CAPN3 (calpain 3)
- CLSTN1 (calsyntenin 1)
- MOG (myelin oligodendrocyte glycoprotein)
- AKTIP (AKT interacting protein)
- NRTN (neurturin)
- ARL6IP4 (ARF like GTPase 6 interacting protein 4)
- MPP3 (MAGUK p55 scaffold protein 3)
- ZNF132 (zinc finger protein 132)
- ACSBG1 (acyl-CoA synthetase bubblegum family member 1)
- AHCYL2 (adenosylhomocysteinase like 2)
- ACTB (actin beta)
- CD7 (CD7 molecule)
- BCL6 (BCL6 transcription repressor)
- ADAMTS7 (ADAM metallopeptidase with thrombospondin type 1 motif 7)
- LAMB4 (laminin subunit beta 4)
- ALOX5AP (arachidonate 5-lipoxygenase activating protein)
- SLF2 (SMC5/6 complex localization factor 2)
- DAPK3 (death associated protein kinase 3)
- DYNLL1 (dynein light chain LC8-type 1)
- GABBR2 (gamma-aminobutyric acid type B receptor subunit 2)
- TMEM109 (transmembrane protein 109)
- KLK13 (kallikrein related peptidase 13)
- MTCL1 (microtubule crosslinking factor 1)
- NPAS2 (neuronal PAS domain protein 2)
- TCF12 (transcription factor 12)
- ADAM5 (ADAM metallopeptidase domain 5 (pseudogene))

Gene set: CPC013 MCF7 24H-s1011-10.0
